Gene list: NOTCH3
Organism: Homo sapiens
Source: Harmonizome dataset CM4AI KOLF21J CRISPRi Gene Perturbation Atlas
Set type: gene perturbation
Association: gene-gene perturbation associations by differential expression of gene A following perturbation of gene B
Measurement: gene expression by RNA-seq
notch 3. This gene encodes the third discovered human homologue of the Drosophilia melanogaster type I membrane protein notch. In Drosophilia, notch interaction with its cell-bound ligands (delta, serrate) establishes an intercellular signalling pathway that plays a key role in neural development. Homologues of the notch-ligands have also been identified in human, but precise interactions between these ligands and the human notch homologues remains to be determined. Mutations in NOTCH3 have been identified as the underlying cause of cerebral autosomal dominant arteriopathy with subcortical infarcts and leukoencephalopathy (CADASIL). [provided by RefSeq, Jul 2008] (NCBI Entrez Gene Database, 4854)

Increased expression (242):
RS1, TNFRSF6B, AKR1C2, SOX14, CNTNAP4, PCDHGB3, RASSF10, RRAD, PDZD9, TKTL1, PTH2, PAX4, SPINK4, SERPINA12, FPR1, TAS2R5, NRN1, SWT1, NTRK1, FOLR1, SLFN11, SELPLG, CLEC12A, DNAJC5G, LIPH,
CSMD3, C6orf58, KCNE1, DLX4, F2, C8orf74, COPZ2, S100A5, LRRC63, PTK6, MYO1G, C2orf78, AIPL1, UMODL1, SPP2, SULT1A4, CEP295NL, ASB12, SPOCD1, CNN2, EML6, C11orf87, GUCY2F, FSCN2, LCN15,
GLRA3, ABCA2, PNMA6F, OR2T8, GSG1L, RSPH4A, TMPRSS7, TMPRSS6, TFF2, PAPOLB, OR56B2, TTR, DOK2, SELL, CAPN9, RAG2, FAM240A, LOC122526780, SRARP, C20orf204, UBE2L5, NFILZ, MARCHF8, SMIM38, MYOCOS,
HAO2, OTOG, LEKR1, STAC3, IL5, SIM2, CXCL16, FAM178B, NXPE1, VIT, GGT6, TMEM91, RAB44, CD300LG, IZUMO4, NHLRC1, TPTE, LTB, DLK1, FGFBP1, OOSP1, UTS2, GLIPR1L2, CCR3, EXOC3L1,
SPDYE16, FAM186A, MIA, ATP13A5, HS3ST6, BTNL8, CYSLTR1, TIGD3, LRRIQ3, KAZALD1, MAB21L1, TMSB4X, EMP1, DRD2, DRD5, FOXE3, C6orf163, DQX1, STAB1, GP1BB, FNDC1, LRRC46, KCNK3, EREG, NIM1K,
HDAC8, POF1B, CRHBP, UBQLNL, LMOD3, MUC13, MUC17, YWHAE, DLX3, PRSS33, NT5C1B, HLA-G, KCNA1, CASQ1, ADAM19, ETV3L, CXorf58, TMEM255A, MORN5, TPPP3, LYL1, KCNN4, SOD3, GRIN3B, DCDC2B,
PRPH, FSHR, UTS2R, VSTM1, MESP1, TPPP2, ITGAD, CLCNKA, GHRH, C9orf57, BPIFC, ACKR1, ADIRF, SLITRK1, NLRP9, NLRP2, FGF17, APOL6, TMEM86A, NAT16, CETP, TRAF3IP3, CIB3, HIGD1C, NPR3,
LHX1, DES, OTOL1, PHOSPHO1, ADAM20, IL23A, MFSD6L, KIAA1755, PLA2G4D, PODN, KRT15, PCDHB16, IL17D, ARID1A, HTR7, ESPNL, FRK, ABCB8, ZNF587, EXOSC9, HAPLN4, MTCL3, PLPP2, NT5C2, TYW1,
G3BP2, FBXO27, HEATR1, SYS1, PTAR1, HERC4, USB1, KCNE3, CSGALNACT2, PPP6C, ARMCX1, PIP5KL1, BLOC1S5, BTF3L4, EGFL7, PAPOLA, MRPL28, SLC30A8, COPS4, GNG7, CBFB, WIPI2, BAZ1A, DNAJA4, SRI,
MICU2, CNDP2, TM9SF1, PICK1, CWC27, ZNF516, DYNLL1, BZW2, RPLP2, PANK1, DDX27, RPS26, CDRT4, PIRT, SERPINE3, UBL7, RASSF7

Decreased expression (132):
ABHD14A ASF1B COL5A1 DNAI1 ZNF215 POU3F4 FAABTP GDF15 PDE1C NRG2 OTX1 OXCT1 LONRF2 SNX8 SNAP25 AKR1C1 MAP2K6 ADAMTS15 PANO1 CD9 ATRN SHISAL1 EPHA3 CPLANE1 SALL4
H2BC26 ADARB2 BCL6B FITM2 NOTCH3 HID1 STRN3 PKHD1 C17orf113 BTC CXCL2 UPB1 BRINP3 CFAP141 TNFAIP3 PMFBP1 MTERF4 CABCOCO1 CYP26A1 PLIN4 RASD1 SAMD11 SLC9A2 WDR64 CSGALNACT1
ADPRHL1 GNGT2 AKR1D1 PCDHA5 OR2A7 INHBC SLC6A3 TRMO GRAMD2A TMEM275 DDTL SAV1 SYTL4 KCNJ10 CYP2C19 RIN1 IRGM RSPH1 MOB3C CHRFAM7A CCDC170 NPB LGALS4 PLGLB1 MMP28
INPP4A MAMDC4 ABHD1 DRP2 GRIP2 TPH2 VPS35L ACYP1 CCND2 ABCC4 EIF4A3 OSBP STPG1 VPS39 CDH9 JAK2 ELP5 EML5 AHNAK SMYD2 BCL7A WDR75 NAP1L3 CGAS PNMA3
CCNT2 ID3 HLA-DPB1 ALDH9A1 ELOVL6 TMEM130 ZNF777 MYO3B BCAS4 RAB6B GUCY1B1 TRIM38 FHIP1B DUSP11 DNAH2 PSMD3 LRRC66 RGPD1 C17orf107 DVL3 LIN28B STK38L ATP6V0A1 ASPHD2 RASGEF1A
MOCOS GANC ADISSP GLRX CCL28 GPR108 PSTK
